Oncogenic Myc Dependency Spliceosome GSE66182 1
Homo sapiens, Enrichr library RNAseq Automatic GEO Signatures Human

Study: GSE66182
Set type: genes differentially expressed between conditions of a GEO RNA-seq study

Up-regulated or higher (250):
ABCA12, ABCC5, ACSF3, ACTA2, AFAP1L1, AGAP6, AHI1, AMPD2, ANKRD20A11P, ANKS6, ARC, ARFGEF3, ARMC5, ARRDC1, ARSJ, ATF3, ATOX1, B4GALT7, BACE2, BAMBI, BEST1, BIRC3, BLMH, BMP6, BP-21264C1.1,
BRF1, BTBD19, BTG2, CA11, CACNB3, CAMKMT, CAVIN2, CCDC13, CCDC178, CCDC3, CCDC86, CCN3, CCT6A2P, CDH2, CDK18, CES3, CFAP263, CILK1, CIPC, CLBA1, CLDN1, CLK3, CLPB, CNTN3, CPM,
CPNE7, CSMD3, CTH, CUL9, CYFIP2, CYGB, CYP24A1, CYP4F3, DACH2, DCAF4L1, DDX10, DESI1, DNAH5, DNAJC6, DNHD1, DPYSL3, DRAM1, DUSP2, ELAPOR1, ELOF1, EMC1, EPOP, EPPK1, ESRP2, EXPH5,
FAHD2A, FAM185A, FAM81A, FGD4, FRMD3, FTL, FXR2, FYB1, FZD4, FZD5, GALNT18, GDF15, GIT1, GLB1L2, GLDC, GLS2, GNPDA1, GOLGA8A, GOLGA8B, GPD1L, GPR157, GRHL3, GRINA, GRN, HMGA1,
IGSF9, ILDR2, IMPDH1, JAG2, JMY, KAT2A, KIF9, KLHL18, KLHL29, LCE1B, LCP1, LDB1, LETM1, LIMK2, LINC02693, LIPG, LRATD2, LRFN1, MAFK, MBP, MDM2, MDN1, MLST8, MMP17, MPP2,
MRAS, MRPL45, MT-ATP6, MT-ATP8, MT-ND3, MTHFD1L, NBEAL2, NBPF26, NCKAP5, NECTIN4, NFKB2, NIPAL4, NKX1-2, NOCT, NPDC1, NR1D1, NRXN2, NSMF, NUMBL, OSBPL1A, PARP10, PCCB, PCSK5, PDCD11, PDE1B,
PDGFD, PDZRN3, PEX5, PICK1, PIGO, PIM2, PLCH1, PLD6, PLK3, PODXL, POLR1E, PPL, PPM1J, PPP1R10, PRKAB1, PVR, PXK, QRFPR, QSOX2, RAB3A, RALGDS, RBM28, RDH13, RGS16, RIC3,
RINL, RP11-611O2.3, RP5-862P8.2, RPUSD1, RRP1B, RSPH1, RTN4RL1, SAA1, SAA2, SH3BGRL2, SH3GL3, SLC12A7, SLC19A2, SLC1A3, SLC25A10, SLC25A20, SLC25A23, SLC25A33, SLC27A2, SLC27A5, SLC2A13, SLC39A6, SLC43A2, SLC5A3, SLC7A2,
SLC8A3, SLCO4A1, SMKR1, SORBS1, SORD, SORD2P, SOX7, SPATA13, SPINK9, SPRY1, SQSTM1, SRXN1, STC2, STYX, SVEP1, SYNGR2, SYT1, TAGLN, TBC1D14, TBC1D4, TFRC, TGFBRAP1, TIGD4, TMEM33, TNIP1,
TP53I3, TPD52, TRAP1, TRIM8, TRNP1, TRPA1, TSC22D3, TSPYL2, TTYH2, TUBAL3, TXNRD1, TXNRD3, TYSND1, UBALD1, USP36, VASH2, VPS13A, WWC1, ZBTB44, ZDHHC9, ZNF276, ZNF446, ZNF664, ZNF692, ZNF704

Down-regulated or lower (250):
NRAS, ST6GALNAC2, UHRF1, DKK3, PRXL2C, KANK2, EMP1, CHRNA5, KIF15, DDX60, ATL3, MSH6, MAPK6, TP63, GPX8, SGCB, CAMK2N1, TTC33, PI4K2B, BRIP1, CFL2, TCAF1, FAM111B, SERPINE1, ITGB8,
RP11-298I3.5, SLC44A1, USP1, CASD1, ANKMY2, LEPROT, SLFN11, MAOA, NREP, ARL4C, PGRMC2, FAR1, PPP2R3A, CTSV, SKA2, RASSF9, UBE2Q2, RAB27B, SCRN1, MAN1A1, SEMA3C, DEPDC1B, H1-1, SMC4, FAP,
GSN, MASTL, MARCKS, GALNT7, CEP57L1, LTBP1, RIMBP3B, CD9, C1orf21, GPCPD1, NCAPG, VSNL1, KIFC1, ZNF367, ITGA6, H2BC14, CDC7, COL5A2, TTLL7, WDR76, ARRDC3, CAMK4, HMCN1, GLCE, KIF16B,
BMAL1, MLPH, POSTN, ANKRD36BP2, WDFY1, CKAP2L, ACAA2, BCHE, TRIM59, CREB1, KLF11, TAF9B, ARL6IP6, BIN1, H2AC21, LAMP2, SPIN1, RCAN3, TSEN15, PPP1CB, AC007906.1, FKBP3, MCOLN3, PLAU, ENDOD1,
ITGA1, ETV1, ADD3, H2BC9, NEMP1, MAF, CYBRD1, FAM161A, SEC14L2, PROS1, TMED7, GPSM2, SEPHS2, NNT, SLC39A10, DHFR, DLG3, ARF6, LPAR1, DSC2, FBXO5, EEIG2, RRM2, IL33, RHOBTB3,
KATNAL1, PERP, C18orf54, AP5M1, LNPK, SNAI2, MYBL2, TRIP10, NIBAN1, EGR3, GPR180, SEPHS1, AFAP1L2, TRAM1, CPA4, TWSG1, PRKACB, BRCA1, ARMCX1, UBXN4, RECK, RAB29, TNNT1, ADGRF4, MAP2K6,
MCM7, ASPM, PHLDB2, RAB31, CPNE3, CENPE, LOX, SMARCA1, SOAT1, PFN2, TGFBI, UGDH, HNRNPA0, C4orf46, PDP1, FLRT3, HTRA1, SEPTIN10, MAMDC2, GALNT3, ZNF860, HELLS, NFIL3, TUBB3, ANXA6,
FAABTP, ZBTB10, CD24, AP1S2, H3C3, RIMS2, ITGB6, SYPL1, MBOAT2, BCKDHB, STON1, DCBLD1, STMN1, KLF10, YWHAQ, SMIM14, NETO2, IFI44L, PXDC1, EXTL2, CEP55, TCF19, LAPTM4A, TMEM263, PCLAF,
SLC25A24, CKAP4, FGFBP1, PRSS23, LIFR, ARL6IP5, S100A9, EFEMP1, S100A8, IVNS1ABP, CAMK2D, PTER, SLC35B3, FAM114A1, FST, MELK, GPM6B, VPS26A, KRT15, POLA1, BARD1, RAB8B, SLC8A1, TOP2A, CENPI,
RAB7B, PLEKHF2, CEP112, VAMP4, WDHD1, IL1R1, NLN, KRT14, HMGN2, KIF11, SLK, KRT5, GJB2, HERPUD1, H2AC19, LPCAT2, SYNE2, CHEK1, LRP11, ZDHHC20, CKS1BP3, KIFBP, GCNT4, SDC1, PHF6
